Organism: Homo sapiens
Source: Enrichr library LINCS L1000 Chem Pert
Set type: genes differentially expressed after treatment with a drug or compound
Resource: https://clue.io/

Up-regulated or higher (11):
- A2M (alpha-2-macroglobulin)
- DNAJA3 (DnaJ heat shock protein family (Hsp40) member A3)
- MEIS2 (Meis homeobox 2)
- DLK1 (delta like non-canonical Notch ligand 1)
- LYN (LYN proto-oncogene, Src family tyrosine kinase)
- CRABP2 (cellular retinoic acid binding protein 2)
- CPE (carboxypeptidase E)
- TACSTD2 (tumor associated calcium signal transducer 2)
- LYZ (lysozyme)
- GATA3 (GATA binding protein 3)
- CD44 (CD44 molecule (IN blood group))

Down-regulated or lower (4):
- ASS1 (argininosuccinate synthase 1)
- TM4SF1 (transmembrane 4 L six family member 1)
- S100A2 (S100 calcium binding protein A2)
- EIF5A (eukaryotic translation initiation factor 5A)

Gene set: LJP008 A549 24H-KU-60019-0.04
